Organism: Homo sapiens
Source: Harmonizome dataset Tahoe Therapeutics Tahoe 100M Perturbation Atlas
Set type: drug perturbation
Association: gene-drug perturbation associations by differential expression of gene following drug perturbation
Measurement: gene expression by RNA-seq

Increased expression (100):
IGFBP3, CXCL8, HSP90B1, HSPA5, TGFBI, SOD2, HYCC1, PRELID2, PDIA3, HDLBP, P4HA1, B2M, SEC24D, AP3B1, SND1, ROBO1, GBE1, TOP2A, ZC3HAV1, PTGES2, KYNU, NPM1, TRIO, EGFR, HIVEP2,
FNDC3B, FNIP1, PTPN14, ZSWIM6, SON, PDIA4, PLOD2, P4HA2, ANLN, FNDC3A, SEMA5A, ASAP1, FBXL7, LOXL2, HUWE1, MYH9, CCDC14, FTH1, MYOF, MAGT1, MKI67, TPM3, NRXN3, IL6ST, HILPDA,
CDH13, XPO1, TEAD1, FRMD6, ESYT2, BRIP1, ANKIB1, NBAS, SFPQ, DPYSL2, IFIH1, CALR, FMNL2, COL4A1, ITGAV, DYNC1H1, HNRNPC, GLS2, UMAD1, MBNL2, FN1, NUFIP2, NFKBIZ, MYLK, RORA,
RAB14, TNIP1, AGO3, ABL1, CENPE, IQGAP1, ABL2, GOLGB1, PDXDC1, PDSS2, STAG2, CDH11, ANXA6, SAMD4A, NKTR, IFIT2, PLAUR, NEDD4, MSN, NCAPG2, SRSF4, YWHAE, HAPSTR1, COL5A1, SF3B3

Decreased expression (100):
- MT2A (metallothionein 2A)
- TMSB10 (thymosin beta 10)
- VIM (vimentin)
- GAPDH (glyceraldehyde-3-phosphate dehydrogenase)
- COL1A1 (collagen type I alpha 1 chain)
- FTL (ferritin light chain)
- CYP1B1 (cytochrome P450 family 1 subfamily B member 1)
- F3 (coagulation factor III, tissue factor)
- TIMP3 (TIMP metallopeptidase inhibitor 3)
- SERPINE1 (serpin family E member 1)
- COL1A2 (collagen type I alpha 2 chain)
- PSD3 (pleckstrin and Sec7 domain containing 3)
- MT1X (metallothionein 1X)
- PRSS23 (serine protease 23)
- SPARC (secreted protein acidic and cysteine rich)
- RPL37A (ribosomal protein L37a)
- PRRC2C (proline rich coiled-coil 2C)
- CAV1 (caveolin 1)
- RRBP1 (ribosome binding protein 1)
- KMT2E (lysine methyltransferase 2E (inactive))
- TPT1 (tumor protein, translationally-controlled 1)
- PHLDA1 (pleckstrin homology like domain family A member 1)
- CALD1 (caldesmon 1)
- HIP1 (huntingtin interacting protein 1)
- STC2 (stanniocalcin 2)
- CADM1 (cell adhesion molecule 1)
- H3-3B (H3.3 histone B)
- GNB1 (G protein subunit beta 1)
- HLA-B (major histocompatibility complex, class I, B)
- KAZN (kazrin, periplakin interacting protein)
- ANXA2 (annexin A2)
- PDE10A (phosphodiesterase 10A)
- TFPI (tissue factor pathway inhibitor)
- ADM (adrenomedullin)
- ENO1 (enolase 1)
- BNIP3L (BCL2 interacting protein 3 like)
- TM4SF1 (transmembrane 4 L six family member 1)
- CD99 (CD99 molecule (Xg blood group))
- ADNP (activity dependent neuroprotector homeobox)
- NALF1 (NALCN channel auxiliary factor 1)
- UBE2R2 (ubiquitin conjugating enzyme E2 R2)
- BHLHE40 (basic helix-loop-helix family member e40)
- SEC23A (SEC23 homolog A, COPII component)
- SCD (stearoyl-CoA desaturase)
- OGA (O-GlcNAcase)
- TPM4 (tropomyosin 4)
- GNAS (GNAS complex locus)
- EIF1 (eukaryotic translation initiation factor 1)
- EFNA5 (ephrin A5)
- MICAL2 (microtubule associated monooxygenase, calponin and LIM domain containing 2)
- EXT1 (exostosin glycosyltransferase 1)
- RPL35A (ribosomal protein L35a)
- CSDE1 (cold shock domain containing E1)
- LGALS1 (galectin 1)
- ACTG1 (actin gamma 1)
- ZMYM2 (zinc finger MYM-type containing 2)
- RBM25 (RNA binding motif protein 25)
- PAG1 (phosphoprotein membrane anchor with glycosphingolipid microdomains 1)
- RNF145 (ring finger protein 145)
- S100A6 (S100 calcium binding protein A6)
- ARF4 (ARF GTPase 4)
- RPS25 (ribosomal protein S25)
- RPS23 (ribosomal protein S23)
- NAMPT (nicotinamide phosphoribosyltransferase)
- TPI1 (triosephosphate isomerase 1)
- RTN4 (reticulon 4)
- ARPC2 (actin related protein 2/3 complex subunit 2)
- ABCA1 (ATP binding cassette subfamily A member 1)
- YWHAB (tyrosine 3-monooxygenase/tryptophan 5-monooxygenase activation protein beta)
- ATP2B4 (ATPase plasma membrane Ca2+ transporting 4)
- POMP (proteasome maturation protein)
- BRWD3 (bromodomain and WD repeat domain containing 3)
- ITGA3 (integrin subunit alpha 3)
- MARCKS (myristoylated alanine rich protein kinase C substrate)
- UBE2O (ubiquitin conjugating enzyme E2 O)
- BIRC6 (baculoviral IAP repeat containing 6)
- GARS1 (glycyl-tRNA synthetase 1)
- UBA6 (ubiquitin like modifier activating enzyme 6)
- SYCP2 (synaptonemal complex protein 2)
- TNRC18 (trinucleotide repeat containing 18)
- RPS12 (ribosomal protein S12)
- RPL23 (ribosomal protein L23)
- IKBIP (IKBKB interacting protein)
- RALA (RAS like proto-oncogene A)
- RAB27A (RAB27A, member RAS oncogene family)
- MED13L (mediator complex subunit 13L)
- TNS3 (tensin 3)
- TBC1D23 (TBC1 domain family member 23)
- PDE4D (phosphodiesterase 4D)
- RPLP1 (ribosomal protein lateral stalk subunit P1)
- TAX1BP1 (Tax1 binding protein 1)
- ITGA5 (integrin subunit alpha 5)
- LMNA (lamin A/C)
- APPBP2 (amyloid beta precursor protein binding protein 2)
- EP300 (EP300 lysine acetyltransferase)
- NAP1L1 (nucleosome assembly protein 1 like 1)
- SAR1A (secretion associated Ras related GTPase 1A)
- EIF3A (eukaryotic translation initiation factor 3 subunit A)
- CDK6 (cyclin dependent kinase 6)
- CLMP (CXADR like cell adhesion molecule)

Gene list: Celecoxib_SW 1088
Celecoxib perturbation in SW 1088 cell line (Tahoe Therapeutics)
